CPC007 VCAP 6H-BRD-K87964538-10.0
Homo sapiens, Enrichr library LINCS L1000 Chem Pert

Set type: genes differentially expressed after treatment with a drug or compound
Resource: https://clue.io/

Up-regulated or higher (21):
- ADGRE3 (adhesion G protein-coupled receptor E3)
- ATP2B3 (ATPase plasma membrane Ca2+ transporting 3)
- ATP5F1D (ATP synthase F1 subunit delta)
- BAG3 (BAG cochaperone 3)
- CA14 (carbonic anhydrase 14)
- CCT8L2 (chaperonin containing TCP1 subunit 8 like 2)
- CYCS (cytochrome c, somatic)
- FRMPD4 (FERM and PDZ domain containing 4)
- NPEPL1 (aminopeptidase like 1)
- NR0B2 (nuclear receptor subfamily 0 group B member 2)
- NUP88 (nucleoporin 88)
- PKLR (pyruvate kinase L/R)
- PTK2B (protein tyrosine kinase 2 beta)
- RB1 (RB transcriptional corepressor 1)
- REEP4 (receptor accessory protein 4)
- RPA1 (replication protein A1)
- RREB1 (ras responsive element binding protein 1)
- SLC27A3 (solute carrier family 27 member 3)
- TBC1D1 (TBC1 domain family member 1)
- TGM2 (transglutaminase 2)
- TM4SF1 (transmembrane 4 L six family member 1)

Down-regulated or lower (9):
- ADGRB1 (adhesion G protein-coupled receptor B1)
- BAHD1 (bromo adjacent homology domain containing 1)
- BAX (BCL2 associated X, apoptosis regulator)
- BZW1 (basic leucine zipper and W2 domains 1)
- CCNC (cyclin C)
- CREM (cAMP responsive element modulator)
- ELK1 (ETS transcription factor ELK1)
- GREM2 (gremlin 2, DAN family BMP antagonist)
- HNRNPH2 (heterogeneous nuclear ribonucleoprotein H2)
